Rat liver 6 months vs 18 months GSE11097 aging:197
Rattus norvegicus, Enrichr library Aging Perturbations from GEO

Study: GSE11097
Set type: genes differentially expressed between older and younger samples
Resource: http://www.ncbi.nlm.nih.gov/geo/

Up-regulated or higher (319):
Errfi1, Hspa8, Cyp3a23-3a1, Stat3, Tmem176b, Sult1b1, LOC100910973, RT1-Bb, Dhcr24, Cst3, Actb, Rbbp4, Acta1, Reep6, Sptssa, Ifi27l2a, Cfh, C8a, Fmo3, Sptan1, Igg-2a, RT1-Da, Cd68, Ifitm1, Eci2,
Dynll1, Hbb-bt, Cp, Tpd52l1, Itm2b, Fth1, G6pc1, Rpl19, Slc34a2, Sdc4, C4bpb, Cxcl12, Calr, Tuba1c, Psme2, Thrsp, Rpl31, Uox, LOC100365106, Gjb2, Ltc4s, Myl12b, Ttr, Eif1, Serping1,
Zwint, Herpud1, C1qc, Hbbl1, Xylb, Zfp354a, Rnaset2, Myl6, Pon2, Fgl1, Psap, Crip2, Mt2, Ifi27, Dsc2, Ly6e, Clec4f, Crot, Hspd1, Eci3, Sqstm1, Crp, Kng1, Hp, Lgmn,
Ifitm3, Ccl6, Tmem123, Cldn3, Cfb, Sh3bgrl, Hbb-b1, Lbp, Bsg, Csad, Arpc5, Vim, Rps17, Gstm2, Mat1a, Txn1, Cyp3a2, Rps12, Ccl9, Maob, Ctss, Psme1, Glrx, Aldh7a1, Retsat,
Pck1, C9, Hpx, RT1-Ba, Mlf2, Akr1d1, Lurap1l, Col3a1, Cidea, Calm1, Psmb9, Plac8, Gstt3, Ppia, Elob, Rpl6, Rbp1, Ndufa1, Cpb2, Atp6v0c, C1qa, Zfand6, Gstm1, RT1-Db1, Rps23,
B2m, C2, Rps6, St6gal1, Vdac3, Alas1, Fcer1g, Ets2, Hmgn1, Ybx1, Tsku, Rpl18, Pfn1, Cyp7a1, Prlr, Cox7c, Hsd17b2, C4a, Acsm2, Akr1c1, Plin3, Pgam1, Cd5l, LOC257642, Hba-a3,
Rps27a, Ctnnb1, Cdh1, Ddx5, Txnip, Nudt4, Fmo5, Cyp2c22, Cyp2c6, Sec61g, Pabpc1, Gpnmb, C1r, Cryab, Serinc3, Tbca, Arg1, Slpi, Npm1, Rpl23, Cyp4a8, Rpl23a, Npc2, Gsta4, Rps18,
Rps10, Igfbp7, Aldoa, Aldh1a1, Rpl22, Serpina3n, Ndfip1, Serpina10, Snrpel1, Rack1, Eef1a1, Pomp, Kng2, Lyz2, Glul, Slc25a3, Ephx1, Ghitm, Myl12a, Rps14, Tnnc2, Rpl41, Fgg, LOC683399, Hexa,
Slc27a2, Pdia6, Gucd1, Rplp0, Fhl1, LOC690768, Stbd1, Ywhae, Nipsnap3b, Sult2a6, Krt8, S100a9, Eif5a, Hamp, Tmem176a, Nudt11, Cyp51, Psmb8, Plaat3, Ugt2b15, Bst2, H2az1, Slc13a3, Tmsb4x,
Ctsl, LOC100360828, Cfi, Wfdc21, Rpl5, Rps28, Mgp, Lgals3, Wfdc2, Fkbp1a, C5, Rpl17, Axl, Ca8, Rpl36al1, Mt1a, Atp5mc3, Orm1, Gda, Fn1, Slc38a2, Itih4, Sdcbp, Fam120a, Sat1,
Adh1c, Actg1, Cox17, Scpep1, Cald1, Psma6, C1s, Ubd, Rtn4, Ctsb, Rpl26, Ninj1, Rps3, Mrfap1, Ran, Slc38a3, Cyp2c13, Sypl1, Tm4sf4, Rps7, Itih3, Klf9, Slc2a2, Hprt1, Ech1,
Cyp2d1, LOC100360491, Hsd17b6, Unc5cl, Cd63, Ubb, C4bpa, Tomm7, Rpl12, Slfn3, Serpina7, Mug1, Arpc3, F9, Actr2, Myl1, Krt18, Rps8, Hspb1, Oaf, Cyp2a1, Rps2-ps42, Rps4x, Cyp8b1, Cd74,
Gsto1, Slc40a1, Akr1a1, LOC100363838, C3, Grn, Psmb1, Smpdl3a, Idi1, Nupr1, Calm2, HBA1, Nme2, Clu, Rpl10, LOC366772, Cd36, Sub1, S100a11, Etfa

Down-regulated or lower (280):
A1I3, Aadat, Aars1, Aass, Abcb11, Abcc2, Abcc6, Acly, Acp2, Acsl1, Acsm1, Acss2, Adk, Adtrp, Afm, Agt, Agxt, Ahsg, Akr7a2, Aldh1l1, Aldh2, Aldh3a2, Aldh4a1, Aldh9a1, Amacr,
Ambp, Amy2a3, Angptl3, Angptl4, Aox1, Apcs, Apmap, Apoa1, Apoa2, Apoa4, Apob, Apoc1, Apoc2, Apoc3, Apoc4, Apom, Apon, Aqp8, Aqp9, Ass1, Atp5f1b, Atp5f1e, Atp5pb, Atrn, Baat,
Bbox1, Bhmt, Bhmt2, Bphl, C8g, Ca3, Cd164, Cdh17, Cela1, Cept1, Cers2, Ces1c, Ces1d, Ces1e, Ces1f, Chchd10, Chdh, Clpx, Cmpk1, Comt, Coq8a, Cox7a2, Cox7b, Cps1, Cpt1a,
Creg1, Cyb5r3, Cyp1a2, Cyp2a2, Cyp2b2, Cyp2c11, Cyp2c7, Cyp2d2, Cyp2d3, Cyp3a9, Cyp4f1, Cyp4f4, Dbi, Dcaf11, Ddt, Decr2, Dhcr7, Dhrs7, Dmgdh, Dpt, Dpys, Dusp1, Dusp6, Egf, Elovl2,
Enpep, Enpp2, Ethe1, F10, F2, Fabp1, Fabp5, Fabp7, Fads1, Fads2, Fah, Fahd1, Fasn, Fbp1, Fetub, Foxa2, Ftcd, G0s2, Gadd45g, Gamt, Gbe1, Gc, Gckr, Gls2, Glud1,
Gnmt, Gpt, Gramd1c, Grhpr, Gstk1, Gstz1, Gulo, HIST1H2BH, Hagh, Hal, Hao2, Hes6, Hgd, Hhex, Hjv, Hmgcs2, Hmgn2, Hpd, Hrg, Hsd17b10, Hsd17b11, Hsd17b13, Hsd3b5, Hspa5, Igf1,
Inhbe, Inmt, Insig1, Insig2, Itih1, Ivd, Khk, Kmo, Kynu, Lactb2, Larp4b, Ldha, Lect2, Lipa, Lipc, Eef1a1l2, Kyat3, LOC259245, Mup4l1, Serpina3l, LOC501038, LOC680367, Lonp2, Mbl2, Mdh1,
Me1, Mgst2, Mgst3, Mpc1, mt-Cytb, mt-Nd2, Mtarc1, Nadk2, Ndrg2, Ndufb4, Ndufc1, Nit2, Nnmt, Nr1h3, Nt5e, Oat, Obp3, Onecut2, Osgin1, Otc, P2ry2, Pah, Pank1, Papss2, Paqr9,
Pdk4, Pgk1, Pgpep1, Pklr, Plg, Plin2, Pon1, Ppdpf, Ppp1r3b, Prdx4, Ptges3, Pxmp2, Pygl, Qdpr, Rbm47, Gstp3, Prxl2a, Sult1c2al1, Rida, Rnase4, Rnf125, Rpp21, Rps25, Rps29, Rtp3,
S1pr1, Sc5d, Scd, Scp2, Sdhd, Sec23a, Sephs2, Serpina1, Serpina3m, Serpina4, Serpina6, Serpind1, Sgk1, Sgk2, Slc10a1, Slc13a4, Slc17a1, Slc19a2, Slc25a13, Slc25a25, Slc25a30, Slc26a1, Slc38a4, Slc39a8, SLCO1A2,
Slco2a1, Smlr1, Sord, Spink1, Spp2, Srd5a1, Stac3, Stard10, Stard13, Sult1c2a, Sult1c3, Sult1e1, Tdo2, Tmem41b, Tsc22d1, Ttc36, Tubb2a, Uba52, Ugdh, Ugp2, Ugt1a7c, Ugt2b1, Uqcr10, Uqcrh, Uqcrq,
Slc22a30, Vcp, Vkorc1, Vtn, Xdh
